Silenced gene: FMR1
Species: Homo sapiens
Database: CM4AI KOLF21J CRISPRi Gene Perturbation Atlas, Harmonizome

Up-regulated genes (234):
AANAT, ABCB1, ACER1, ACRV1, ACY3, ADGRF5, AIRE, AKR7L, ALDOB, ALOX15, ALOX5AP, ALOXE3, AMTN, ANKRD34A, ANKS4B, ANXA10, ARMC1, ARRDC3, ASIC4, B4GALNT2, BAZ1A, BIRC3, BIRC7, BOLL, BSND,
C12orf76, C1orf146, C2orf78, C6orf15, C8orf89, CATIP, CCNA1, CCNL2, CCNO, CCR9, CD5, CD68, CFAP184, CFAP47, CHRNA1, CIMIP5, CKM, CLDN9, CLEC4D, CLEC4M, CLMN, CNGB3, COL20A1, COPZ2, CRNKL1,
CRTAM, CRX, CRYGA, CSF3R, CSNK2A3, CTRC, DAW1, DCAF12L2, DCAF4L1, DCBLD2, DCXR, DDN, DEFB131B, DGUOK, DRD2, EIF4E2, ELOA2, EMC3, EOGT, EP400, EPGN, EPPIN, ETV3L, EVI2A, EXOC3L4,
FCN3, FIMP1, FLRT3, FMR1NB, FNDC10, FSHR, FUNDC1, FXYD3, FZD1, GABRA6, GCNT3, GOLGA7B, GP1BB, GPR12, GPRC5A, GSTM5, H2BW2, HES3, HLA-DPA1, HORMAD2, HTR1B, IFIT2, IGIP, IL2RG, IRX4,
ITGA8, ITGAM, KCNJ4, KHK, KITLG, KLF5, KLHL3, LAIR1, LAMB3, LGSN, LHX9, LMO1, LMTK2, LOC124902436, LOC124909439, LRRC73, LRTM3, LYVE1, MAB21L1, MAGED4B, MEIG1, MGAT5, MOBP, MT4, MYF6,
MYO16, MYO1G, NEGR1, NICOL1, NIPAL4, NKX2-6, NLRP5, NMRAL1, NOM1, NRDE2, NSMF, NT5C1A, OAZ3, OOSP1, OPRK1, OR2A42, OR2AT4, OR6J1, OR7C1, OR8A1, OR8H1, OVOL1, OXGR1, PAGE4, PCDHA3,
PCDHB16, PCDHGB1, PCDHGB2, PENK, PIGZ, PKHD1L1, PLAAT4, PLEKHA4, PLSCR2, PMP2, PPP1R14C, PPP2R2C, PRB3, PRDM7, PRSS57, PTX3, REP15, RLBP1, RNASE6, RUFY4, S100A1, SAA4, SBSN, SCG2, SCGB1A1,
SCGB3A1, SCML4, SCYL3, SDR9C7, SERPINB8, SERTM2, SH2B1, SHANK3, SIN3B, SLC25A41, SLC25A52, SLC2A2, SLC38A7, SLC46A3, SLC5A7, SLC7A6OS, SLCO2B1, SLFN14, SLURP2, SLX1A, SMPD2, SPATA31H1, SPDYA, SPEF1, SPICE1,
SPINK6, SPO11, SPRN, SRCAP, SSMEM1, STARD3, STARD5, STK17B, SYNE1, SYNGR1, TAF9B, TEX28, TEX52, TIE1, TLR4, TMEM275, TNFSF10, TNFSF4, TRADD, TRARG1, TXNDC9, UBAP2L, UBC, UNC45A, UTS2,
VAX2, VCL, XYLB, YY2, ZAR1L, ZC3H12D, ZNF319, ZNF66, ZNF831
